Set: CPC014 ASC 24H-s1205-10.0
Species: Homo sapiens
Database: Enrichr library LINCS L1000 Chem Pert
Set type: genes differentially expressed after treatment with a drug or compound
Resource: https://clue.io/

Up-regulated or higher (68):
APBB2 ARHGAP19 ARHGAP22 ARSD BTN2A2 C1D CALU CBLB CD164 CLCNKB COPS7B DOCK5 F3 FAM234B GABBR2 GZMK HAX1 HBB HUNK ICA1 IPO7 ITGB5 ITGBL1 ITIH4 KCNQ2
KLHL26 KLK13 LAMB1 LDB3 LMX1B LOC100508797 LOC145678 LONP2 LOX LPCAT4 MAPRE3 MBNL1 MPP3 MRPL24 MTMR7 NOX4 NOX5 NPAS2 NR4A2 NSUN6 OGFRL1 OGT PDE4DIP PPFIBP2 PRDM4
PTMA QKI RAB3GAP2 RBMS1 RENBP RETSAT TAF6 TBXA2R TCF12 TM4SF1 TMEM106C TPI1 UCP3 USP7 VAMP4 WDR59 WWC2 ZNF132

Down-regulated or lower (125):
- DNAJC9 (DnaJ heat shock protein family (Hsp40) member C9)
- GFAP (glial fibrillary acidic protein)
- CPSF1 (cleavage and polyadenylation specific factor 1)
- AMDHD2 (amidohydrolase domain containing 2)
- ZMYM2 (zinc finger MYM-type containing 2)
- FCAR (Fc alpha receptor)
- EVA1B (eva-1 homolog B)
- FZD1 (frizzled class receptor 1)
- CPNE1 (copine 1)
- CCL18 (C-C motif chemokine ligand 18)
- USP14 (ubiquitin specific peptidase 14)
- SYNGR3 (synaptogyrin 3)
- ATF6 (activating transcription factor 6)
- CREB1 (cAMP responsive element binding protein 1)
- ARHGAP28 (Rho GTPase activating protein 28)
- MAPKAPK2 (MAPK activated protein kinase 2)
- CREBBP (CREB binding lysine acetyltransferase)
- CLDN18 (claudin 18)
- CEACAM8 (CEA cell adhesion molecule 8)
- GNB5 (G protein subunit beta 5)
- CTNND1 (catenin delta 1)
- HOOK1 (hook microtubule tethering protein 1)
- BFAR (bifunctional apoptosis regulator)
- SPP1 (secreted phosphoprotein 1)
- ELAVL4 (ELAV like RNA binding protein 4)
- TMCO1 (transmembrane and coiled-coil domains 1)
- HIKESHI (heat shock protein nuclear import factor hikeshi)
- NAXD (NAD(P)HX dehydratase)
- CASP6 (caspase 6)
- C1GALT1 (core 1 synthase, glycoprotein-N-acetylgalactosamine 3-beta-galactosyltransferase 1)
- HDAC6 (histone deacetylase 6)
- DUSP22 (dual specificity phosphatase 22)
- FKBP4 (FKBP prolyl isomerase 4)
- EPRS1 (glutamyl-prolyl-tRNA synthetase 1)
- C11orf71 (chromosome 11 open reading frame 71)
- FOXG1 (forkhead box G1)
- TBP (TATA-box binding protein)
- MSH6 (mutS homolog 6)
- GHR (growth hormone receptor)
- GRB10 (growth factor receptor bound protein 10)
- AOX1 (aldehyde oxidase 1)
- MUC1 (mucin 1, cell surface associated)
- INF2 (inverted formin 2)
- RNH1 (ribonuclease/angiogenin inhibitor 1)
- HNRNPL (heterogeneous nuclear ribonucleoprotein L)
- PLS1 (plastin 1)
- MNAT1 (MNAT1 component of CDK activating kinase)
- BUB1 (BUB1 mitotic checkpoint serine/threonine kinase)
- NPRL2 (NPR2 like, GATOR1 complex subunit)
- EML3 (EMAP like 3)
- DSG2 (desmoglein 2)
- EGR1 (early growth response 1)
- LRP10 (LDL receptor related protein 10)
- ICAM3 (intercellular adhesion molecule 3)
- RECK (reversion inducing cysteine rich protein with kazal motifs)
- PSMD2 (proteasome 26S subunit ubiquitin receptor, non-ATPase 2)
- CLCN7 (Cl-/H+ antiporter 7)
- CD81 (CD81 molecule)
- HAND2 (heart and neural crest derivatives expressed 2)
- BAD (BCL2 associated agonist of cell death)
- CA12 (carbonic anhydrase 12)
- DNAJC1 (DnaJ heat shock protein family (Hsp40) member C1)
- ZNF586 (zinc finger protein 586)
- DDX19A (DEAD-box helicase 19A)
- SMNDC1 (survival motor neuron domain containing 1)
- CEP83 (centrosomal protein 83)
- COPZ2 (coat protein complex I subunit zeta 2)
- PARP1 (poly(ADP-ribose) polymerase 1)
- ESR1 (estrogen receptor 1)
- PRCP (prolylcarboxypeptidase)
- CHRDL1 (chordin like 1)
- CALML5 (calmodulin like 5)
- CCDC144A (coiled-coil domain containing 144A)
- ATP9A (ATPase phospholipid transporting 9A)
- CENPC (centromere protein C)
- TRIM13 (tripartite motif containing 13)
- ASAP3 (ArfGAP with SH3 domain, ankyrin repeat and PH domain 3)
- IFNA2 (interferon alpha 2)
- SKIC2 (SKI2 subunit of superkiller complex)
- CASKIN2 (CASK interacting protein 2)
- ACO1 (aconitase 1)
- KLHDC2 (kelch domain containing 2)
- AMZ2 (archaelysin family metallopeptidase 2)
- APOE (apolipoprotein E)
- HFE (homeostatic iron regulator)
- BRD7 (bromodomain containing 7)
- BSPRY (B-box and SPRY domain containing)
- DDR1 (discoidin domain receptor tyrosine kinase 1)
- TASOR2 (transcription activation suppressor family member 2)
- ASPH (aspartate beta-hydroxylase)
- KAT6A (lysine acetyltransferase 6A)
- CR2 (complement C3d receptor 2)
- EIF2B2 (eukaryotic translation initiation factor 2B subunit beta)
- AMT (aminomethyltransferase)
- FGFR2 (fibroblast growth factor receptor 2)
- RNF34 (ring finger protein 34)
- JADE2 (jade family PHD finger 2)
- AGPAT4 (1-acylglycerol-3-phosphate O-acyltransferase 4)
- FBXL12 (F-box and leucine rich repeat protein 12)
- CLN3 (CLN3 lysosomal/endosomal transmembrane protein, battenin)
- MAMLD1 (mastermind like domain containing 1)
- CCR3 (C-C motif chemokine receptor 3)
- CHMP6 (charged multivesicular body protein 6)
- DNM1 (dynamin 1)
- KLHL21 (kelch like family member 21)
- CNOT4 (CCR4-NOT transcription complex subunit 4)
- NOP14-AS1 (NOP14 antisense RNA 1)
- CYLD (CYLD lysine 63 deubiquitinase)
- SCP2 (sterol carrier protein 2)
- GLI2 (GLI family zinc finger 2)
- ASGR1 (asialoglycoprotein receptor 1)
- GYS1 (glycogen synthase 1)
- TMEM258 (transmembrane protein 258)
- RAC2 (Rac family small GTPase 2)
- SMC1A (structural maintenance of chromosomes 1A)
- ADH5 (alcohol dehydrogenase 5 (class III), chi polypeptide)
- C14orf93 (chromosome 14 open reading frame 93)
- RAB11B (RAB11B, member RAS oncogene family)
- COL2A1 (collagen type II alpha 1 chain)
- PTK2B (protein tyrosine kinase 2 beta)
- AP5S1 (adaptor related protein complex 5 subunit sigma 1)
- CLASP2 (cytoplasmic linker associated protein 2)
- CALR (calreticulin)
- CFAP410 (cilia and flagella associated protein 410)
- STAT3 (signal transducer and activator of transcription 3)
